Gene list: CPC014 ASC 24H-BRD-A26199074-10.0
Species: Homo sapiens
Database: Enrichr library LINCS L1000 Chem Pert
Set type: genes differentially expressed after treatment with a drug or compound
Resource: https://clue.io/

Up-regulated or higher (89):
ABHD2, ALPG, ANP32A, ANXA5, ARID5A, ARL2BP, ARL4C, ASB4, ASGR1, ASRGL1, ATP2A3, B4GALT6, BAX, BAZ2A, BNC2, C5, CBR3, CCL25, CCND2, CDH2, CDH3, CDHR1, CEP85, CEP97, CHIC2,
CIB2, CLIP1, COL8A1, COPS7A, CPA4, CRCP, CTRB2, CYP2A6, DHRS2, DNAH9, DNPH1, DTL, DYRK2, E2F2, ERLIN1, ESR1, FAM13B, FAM193A, GCAT, GEMIN4, GOLPH3, GOLPH3L, GP9, GREM2, GTSE1,
GUCY1B1, GUCY1B2, GYS1, H3C11, HHEX, HSD17B11, IRS4, ITGB5, JUN, KRT84, LOXL1, MAIP1, MAP2K2, MNAT1, MROH9, MTMR7, MVB12B, NOP14-AS1, NUSAP1, PRB1, PSMC6, PVRIG, SMC1A, SYK, TIMP2,
TRIM13, TSEN2, TUBB6, UBQLN2, VIPAS39, ZNF821, ZNF83, ZNF862, ZNF91, ZSCAN18, ZSCAN2, ZSCAN5A, ZSWIM1, ZWILCH

Down-regulated or lower (63):
GADD45B, GALR1, IKBKE, CDC16, ATOX1, PHKA1, CENPS, KRIT1, PRPF18, FXYD7, CCND3, OGT, USP15, SKIC2, AKR7A3, IFT122, CDK16, ACVR1, C2orf72, AOX1, SYNRG, CTTN, DCAF8, NALF2, DHRS7,
DCAF7, NPY, CD44, ATXN2L, GPR107, ATP6V1E1, ABCB6, GHR, GRN, KCNK10, ATP6V0E1, NTRK2, AGER, TFEB, ITCH, CLN8, CDKN1C, MAPKBP1, CYP51A1, ABCF3, ISYNA1, TBX10, TCP11L1, PIK3R4, DBI,
COL10A1, TDRD3, LIMCH1, PIK3C2B, RACGAP1, ATF4, CACTIN, PTN, PROM1, DDX4, PDGFRA, NUP133, CUL3
